Organism: Homo sapiens
Source: Enrichr library LINCS L1000 Chem Pert
Set type: genes differentially expressed after treatment with a drug or compound
Resource: https://clue.io/

Up-regulated or higher (56):
ACKR3 ADM AGR2 ALDH1A1 ALDOC AOX1 CAPG CASP7 CBS CCN1 CD9 CDKN1A CILP CITED2 CRIP1 CYTH1 FADS1 GLRX GREM1 GULP1 IDS IGHM IGL IGLJ3 ISG15
KLF4 MAOA MAPKAPK5 MEIS1 MFAP5 MICB MMD MT1M NFKBIA NUCB2 NUPR1 PALLD PAN2 PDGFRL PHGDH PLAAT3 PLAAT4 PPIC RGS16 RHOB SCD SDC4 SEMA3C SFN SFXN3
SOD2 SPINK1 SQSTM1 TMC5 VAT1 ZFP36L1

Down-regulated or lower (37):
EDNRB MALL C1QBP S100A9 COL1A2 CD93 S100A8 PAICS FABP5 GAL RPS4Y1 CDC42 AGPAT5 FOXC1 RBP1 POSTN HLA-DPA1 LTBP1 AQP3 FRZB DDX10 BBOX1 ID2 ARG1 CXCL12
MNAT1 RGS2 MSRA SLC14A1 SLPI TARP ENPP2 PI3 GABRP PUM3 CX3CR1 CEACAM1

Gene set: LJP009 HT29 24H-serdemetan-10
